Organism: Mus musculus
Source: Enrichr library Drug Perturbations from GEO
Set type: genes differentially expressed after treatment with a drug or compound
Resource: http://www.ncbi.nlm.nih.gov/geo/

Up-regulated or higher (220):
1200015M12Rik 3930401B19Rik A130040M12Rik Abca1 Acaa2 Acp5 Actr2 Adss1 Antxr2 Apoe App Arg1 Atp5f1a Atp5mj Atp5mk AW112010 BC094435 Bud31 C3 Ccl12 Ccl2 Ccl24 Ccl6 Ccl7 Ccl8
Cd14 Cd52 Cd74 Ch25h Chil3 Ciao1 Clec4d Cox4i1 Cox6c Crlf2 Csf2rb Csf2rb2 Cst3 Ctsa Ctsb Ctsd Ctsl Ctsz Cxcl9 Cyba Cytip Dusp1 Dync1i2 E430024C06RIK Eef1a1
Emb Ero1a Errfi1 F2r Fabp5 Fam50a Fat1 Fau Fcgr2b Fgl2 Flna Flvcr1 Fn1 Fth1 Ftl1 Ftl2-ps Fxyd5 Gapdh Gbp2 Gde1 Gfpt1 Gm10221 Gm10335 Gm11847 Gm16374
Gm2a GM3601 Gm5526 Gm8225 Got1 Gpnmb Gpr183 Gpx4 Gvin1 H1f2 H2-Aa H2-Ab1 H2-Eb1 H2-K1 H2-T23 H2ac18 H2bc13 H2bc4 H3c14 H3c15 H3f5 Hexa Hilpda Hsph1 Ier3
Ifi205 Ifi30 Ifi47 Ifit2 Ifitm1 Ighg1 Irf1 Iscu Itgb2 Jarid2 Ldha Lgals3 Lgmn Lilrb4a LOC100044627 LOC100048552 LOC100503055 Lox Lyz1 Lyz2 Man2a1 Map4k4 Mgp Mrc1 Psap
Mxi1 Myl6 Ndufa3 Niban2 Npc2 Oaz1-ps P4hb Pde3b Pdpn Pgk1 Phlpp1 Picalm Pla2g7 Plek Pnp Polr2k Prdx5 Prpf8 Ptprc Rab38 Ramp3 Retnla Rgs1 Rgs2 Rnase2a
Rnf149 Rpl10a Rpl12 Rpl13a Rpl17-ps10 Rpl18 Rpl18a Rpl19 Rpl23 Rpl26 Rpl31-ps12 Rpl36a Rpl37a Rpl38 Rpl39 Rpl4 Rpl41 Rpl7 Rpl7a Rpl9 Rplp0 Rplp1 Rplp2 Rps12 Rps14
Rps16-ps2 Rps18-ps6 Rps19 Rps2 Rps23 Rps28 Rps3a1 Rps5 Rps6-ps4 S100a11 Sap30l Scin Scpep1 Sdc1 Sdhb Selenop Serpina3g Serpinb2 Slc25a3 Slfn2 Srgn Stat1 Taldo1 Tapbp Tfec
Tgm2 Tgtp1 Thbs1 Tmbim6 Tnfaip2 Tpt1 Trim25 Trp53inp2 Tsc22d1 Tspan13 Tspan14 Tuba1b Txn1 Tyrobp Ubb-ps Uba52 Unc93b1 Uqcr11 Wfdc17 Zfp263

Down-regulated or lower (380):
Abhd4 Abracl Acap2 Actg1 Actn4 Actr3 Adgre1 Adipoq Akip1 Akr1a1 Akr1b1 Akr1b8 Alas1 Aldh1a2 Aldh9a1 Alox5ap Ampd3 Ank Ankrd13a Anp32b Anxa1 Anxa5 Ap3s1 Por Arhgdia
Arl8a Arpc1b Arpc2 Arpc4 Arpc5 Atf3 Atp13a2 Atp5pb Atp6ap2 Atp6v0c Atp6v0d1 Atp6v0d2 Atp6v0e Atp6v1a Atp6v1b2 Atp6v1c1 Atp6v1d Atp6v1h B3galnt1 Babam1 Bcar3 Bgn Bkgd Blnk Blvra
Blvrb Brk1 C1qb C1qbp Calcr Cald1 Calr Camk1 Camp Canx Capza2 Carnmt1 Cat Cbr2 Ccl3 Cct6a Cd200 Cd300a Cd300lb Cd300ld Cd44 Cd48 Cd5l Cd81 Cdc42
Cdh11 Cdkn2b Cebpa Chmp1a Chp1 Cic Clec10a Clec4a3 Clec7a Clic4 Cndp2 Cnn2 Comt Cox5a Cpeb4 Creg1 Ctbp1 Ctla2b Ctss Cxcl12 Cyb5a Cyb5r1 Cyfip1 Cyp24a1 Cyth4
Daglb Dctn2 Ddx17 Ddx5 Degs1 Dhrs3 Dhx15 Dusp6 Eeig1 Efemp1 Efhd2 Egr1 Ehd4 Eif3f Eif4a2 Elovl1 Emc2 Erp29 Esm1 Evi2b Ext1 F13a1 Fblim1 Fcer1g Fcrl2
Fnbp1l Folr2 Gabarap Gas6 Gclm Gltp Glul Gm10268 Gm12481 Gm16409 GM19420 Gm19579 GM20253 GM20309 Gm3150 Gm6402 Gm6788 Gnai2 Golga7 Gpx1 Grina Grn Gsn Gsta1 Gsta2
Gyg1 H2-L H2ac23 Hacd4 Hadhb Hint1 Hmox1 Hnrnpk Hnrnpul1 Hpcal1 Hprt1 Hpse Hsd3b7 Hsp90ab1 Hvcn1 Idh1 Ifitm3 Igfbp4 Igha Iglv1 Ik Il2 Islr Itga6 Itm2c Bri3
Itpripl2 Jdp2 Jpt1 Jund Kbtbd11 Kdelr1 Mpp1 Lamp2 Lamtor1 Lamtor3 Lamtor5 Laptm4a Lasp1 LHFP Lipa Lipo1 Lmo2 LOC100503721 LOC433053 Lpcat1 Lpl Ly86 Man1c1 Map7d1 Mapkapk2
Marcksl1 Mcl1 Mettl9 Mff Mfge8 Mfsd12 Mgat4b Mid1ip1 Mir692-1 Mmp13 Mocos Morf4l1-ps1 Morf4l2 Mrpl32 Ms4a6c Msn Msrb1 Mthfsl Myadm Myo1f Naa20 Naa50 Naglu Ncoa4-ps Ndufa13
Ndufb6 Ndufs2 Neat1 Nfkbia Ngly1 Ngp Nherf1 Nme1 Npl Nptn Nrros Nsfl1c Nutf2-ps1 Oaz1 Ogn Osbpl8 Ostm1 Oxct1 Pabpn1 Pcbp1 Pdgfa Pdgfb Pea15a Pf4 Pfn1
Pgd Pip4p2 Pirb Pisd-ps1 Pld4 Plekhf1 Plekhm1 Plekho1 Plin2 Plin3 Pls3 Pltp Ppp1cc Ppp2r1a Ppp4r1 Prdx1 Prkch Psenen Psma3 Psma5 Psma6 Psmb4 Psmd6 Pstpip1 Ptges3
Ptma Ptpn1 Ptpn12 Ptpn22 Ptpn6 Pygl Qdpr Rab11a Rab1b Rab5c Ran Rap1a Rbbp7 Rftn1 Rhob Rnf128 Rnh1 Rpl22l1 Rpl27 Rpl35 Rps11 Rps13 Rps20 Rps6-ps2 Rragc
Rxrb S100a4 S100a6 Samtor Sat1 Sema4d Septin9 Serinc3 Serpinb6a Serpine2 Sesn1 Set Sft2d1 Sgk1 Sh3bgrl Sh3glb1 Shtn1 Slc11a1 Slc37a2 Slc40a1 Slc48a1 Slc6a8 Snrpf Snx10 Snx17
Snx2 Sparc Spi1 Sptssa Srp14 Ssr3 Stard3 Stard8 Stmn1 Stt3b Taf9-ps Tagln2 Tbc1d10b Tbca Tbxas1 Tceal9 Tma7 Tmed9 Tmem126a Tmem165 Tmem65 Tmem86a Tmx1 Tomm6 Tpm4
Tprg1l Trappc3 Trappc8 Tspan31 Tspan4 Tubb2a Tubb6 Twf2 Ubc Ube2a Ube2e1 Ugt1a10 Uqcrc2 Vapa Vasp Vat1 Vdac2 Vim Vipas39 Vps26a Vps35 Vsir Washc5 Wwp1 Ywhae
Ywhah Ywhaq Zfand5 Zfyve19

Set: Calcitonin 16132288 mouse GSE60761 sample 3446
Study: GSE60761
